Organism: Homo sapiens
Source: Harmonizome dataset Tahoe Therapeutics Tahoe 100M Perturbation Atlas
Set type: drug perturbation
Association: gene-drug perturbation associations by differential expression of gene following drug perturbation
Measurement: gene expression by RNA-seq

Increased expression (100):
- GAPDH (glyceraldehyde-3-phosphate dehydrogenase)
- HSP90B1 (heat shock protein 90 beta family member 1)
- GRAMD1B (GRAM domain containing 1B)
- SMAD3 (SMAD family member 3)
- ERO1A (endoplasmic reticulum oxidoreductase 1 alpha)
- THSD4 (thrombospondin type 1 domain containing 4)
- FAM13A (family with sequence similarity 13 member A)
- PDE4D (phosphodiesterase 4D)
- NAMPT (nicotinamide phosphoribosyltransferase)
- CXCL8 (C-X-C motif chemokine ligand 8)
- FNDC3B (fibronectin type III domain containing 3B)
- SLTM (SAFB like transcription modulator)
- ELL2 (elongation factor for RNA polymerase II 2)
- CEACAM6 (CEA cell adhesion molecule 6)
- RUNX1 (RUNX family transcription factor 1)
- SPAG9 (sperm associated antigen 9)
- PITPNC1 (phosphatidylinositol transfer protein cytoplasmic 1)
- KMT2E (lysine methyltransferase 2E (inactive))
- PHLDA1 (pleckstrin homology like domain family A member 1)
- IMMP2L (inner mitochondrial membrane peptidase subunit 2)
- ENO1 (enolase 1)
- LOC112694756 (uncharaterized LOC112694756)
- FHIP1A (FHF complex subunit HOOK interacting protein 1A)
- NFKB1 (nuclear factor kappa B subunit 1)
- SEMA3C (semaphorin 3C)
- JMJD1C (jumonji domain containing 1C)
- PDE8A (phosphodiesterase 8A)
- ARRDC3 (arrestin domain containing 3)
- SEMA4B (semaphorin 4B)
- MAP7 (microtubule associated protein 7)
- HIVEP2 (HIVEP zinc finger 2)
- NFKBIA (NFKB inhibitor alpha)
- CEMIP (cell migration inducing hyaluronidase 1)
- ARIH1 (ariadne RBR E3 ubiquitin protein ligase 1)
- MYOF (myoferlin)
- BRD2 (bromodomain containing 2)
- RBPJ (recombination signal binding protein for immunoglobulin kappa J region)
- GPHN (gephyrin)
- PM20D1 (peptidase M20 domain containing 1)
- GSK3B (glycogen synthase kinase 3 beta)
- GPRC5A (G protein-coupled receptor class C group 5 member A)
- HELZ (helicase with zinc finger)
- TSC22D2 (TSC22 domain family member 2)
- RPLP1 (ribosomal protein lateral stalk subunit P1)
- ANKRD37 (ankyrin repeat domain 37)
- CSNK1A1 (casein kinase 1 alpha 1)
- SAMD4A (sterile alpha motif domain containing 4A)
- PKM (pyruvate kinase M1/2)
- ANXA2 (annexin A2)
- INTS6 (integrator complex subunit 6)
- MACF1 (microtubule actin crosslinking factor 1)
- HERC4 (HECT and RLD domain containing E3 ubiquitin protein ligase 4)
- UBC (ubiquitin C)
- AKAP12 (A-kinase anchoring protein 12)
- HILPDA (hypoxia inducible lipid droplet associated)
- KCNMA1 (potassium calcium-activated channel subfamily M alpha 1)
- NAP1L1 (nucleosome assembly protein 1 like 1)
- RAB7A (RAB7A, member RAS oncogene family)
- ABL2 (ABL proto-oncogene 2, non-receptor tyrosine kinase)
- GBE1 (1,4-alpha-glucan branching enzyme 1)
- UVRAG (UV radiation resistance associated)
- ERRFI1 (ERBB receptor feedback inhibitor 1)
- HSP90AB1 (heat shock protein 90 alpha family class B member 1)
- PTMA (prothymosin alpha)
- RNMT (RNA guanine-7 methyltransferase)
- MSN (moesin)
- MAP4K4 (mitogen-activated protein kinase kinase kinase kinase 4)
- ABTB2 (ankyrin repeat and BTB domain containing 2)
- DTNA (dystrobrevin alpha)
- P4HA1 (prolyl 4-hydroxylase subunit alpha 1)
- KCMF1 (potassium channel modulatory factor 1)
- VOPP1 (VOPP1 WW domain binding protein)
- BIRC3 (baculoviral IAP repeat containing 3)
- GRB10 (growth factor receptor bound protein 10)
- BHLHE40 (basic helix-loop-helix family member e40)
- KDM2A (lysine demethylase 2A)
- RNF145 (ring finger protein 145)
- TANC2 (tetratricopeptide repeat, ankyrin repeat and coiled-coil containing 2)
- DSCAM (DS cell adhesion molecule)
- HBP1 (HMG-box transcription factor 1)
- RNF213 (ring finger protein 213)
- PTPRJ (protein tyrosine phosphatase receptor type J)
- KTN1 (kinectin 1)
- NHS (NHS actin remodeling regulator)
- YWHAZ (tyrosine 3-monooxygenase/tryptophan 5-monooxygenase activation protein zeta)
- ATP13A3 (ATPase 13A3)
- UBA6 (ubiquitin like modifier activating enzyme 6)
- HSP90AA1 (heat shock protein 90 alpha family class A member 1)
- ZNF638 (zinc finger protein 638)
- ZSWIM6 (zinc finger SWIM-type containing 6)
- TNFAIP8 (TNF alpha induced protein 8)
- SLCO4A1 (solute carrier organic anion transporter family member 4A1)
- SRRM2 (serine/arginine repetitive matrix 2)
- MCL1 (MCL1 apoptosis regulator, BCL2 family member)
- TPD52 (tumor protein D52)
- RBM39 (RNA binding motif protein 39)
- NFKBIZ (NFKB inhibitor zeta)
- FOSB (FosB proto-oncogene, AP-1 transcription factor subunit)
- AGO2 (argonaute RISC catalytic component 2)
- BCAR3 (BCAR3 adaptor protein, NSP family member)

Decreased expression (100):
EGFR, LAMC2, TXNRD1, PATJ, TMSB10, ASPH, LMO7, HDLBP, TMTC2, ACTG1, OSMR, MYL12A, CAMTA1, ZBTB20, PTGS2, CEACAM5, GFPT1, ANKHD1, CYP24A1, S100P, MKI67, SPIRE1, SCEL, RAPGEF2, RIN2,
HM13, SPTSSA, GM2A, SMIM14, MT1X, MYO1D, ADGRF1, TES, MGAT4C, CD55, CST3, TPT1, LIPH, ARHGAP32, ARCN1, KRT18, ST14, BRWD1, AKR1C1, RSF1, NDE1, AGR2, RAB27B, CLDN12, LRRFIP1,
FMN1, SEPTIN2, SH3D19, ZC3H11A, MGST1, KIAA0232, CTNND1, SCFD1, CAMK2D, PERP, MAML3, CAP1, AP3B1, MYL12B, MON2, ARHGEF4, LAMA4, S100A9, AREG, RAP2B, DSPP, RIOK3, SENP5, WDR49, ZKSCAN1,
WARS1, CLTC, SEC24D, CP, HLA-B, NT5C2, ARPC2, TM9SF3, S100A6, TPTEP2-CSNK1E, CBL, GALNT3, GOLGA3, SLC20A2, FAF2, ESRP1, TSHZ2, SRPRA, RNF19A, CTNNA1, PDIA5, MYO6, LMAN1, AEBP2, TMED2

Gene list: Tucidinostat_NCI-H1573
Tucidinostat perturbation in NCI-H1573 cell line (Tahoe Therapeutics)
